Organism: Homo sapiens
Source: Harmonizome dataset Carcinogenome Chemical Perturbation Carcinogenicity Signatures
Set type: small molecule perturbation
Association: gene-small molecule perturbation associations by differential expression of gene following small molecule perturbation
Measurement: gene expression by L1000 assay

Increased expression (208):
IL1B, CXCL2, UGDH, RELB, USP6NL, PTGS2, CANT1, IER3, HBEGF, WIF1, EGR1, MAMLD1, STXBP1, DNAJB2, SERPINE1, CEMIP2, OXSR1, SPAG4, TNIP1, FOSL1, HMOX1, GFOD1, IL1A, TXNRD1, SQSTM1,
G0S2, NUCB2, SCCPDH, UBR7, FHL2, SLC35B1, H2BC12, TRIB1, NCK2, CDPF1, VEGFC, IKBKE, DDX10, CTSL, SLC37A4, HIF1A, MACO1, PLEK2, ITPRID2, PSMD2, PDLIM1, PLAUR, NEDD4, CALU, SPAG9,
SEC24A, CHAD, CSF2, PTPN1, IL6, LIF, EGR3, LCMT1, CXCL8, MMP9, CXCL3, MCUR1, ANKRD40, PTHLH, CSNK1E, H2BC9, DRAP1, IL11, BCORL1, SH2B3, ELAPOR1, GLRX, FST, PRAF2, H2BC4,
CLCC1, H1-2, TGFA, MAFG, CSRP1, DCP1A, KCTD5, GDI1, SIL1, PFKFB3, TSG101, PDXDC1, STX4, MAGED2, LGALS3BP, MAP4K4, RAP1GAP, DNASE1L1, CREB3L2, HYI, TUBB6, DUSP4, CHST11, SLC39A6, MVP,
CDCP1, TP53BP2, SRSF4, ALOX12B, MT1G, DNAJB9, LRRC59, TMEM41B, MCFD2, COQ10B, BDNF, SPHK1, GFPT1, SH2D2A, LIMA1, TMEM50A, ZC3H12A, SLC36A1, PRDM4, BCAR3, ARMCX3, ABCG1, HERPUD1, SPRY4, CSF3,
SOX9, LOC114841035, FICD, LARS1, ZMPSTE24, DYRK3, IL36RN, HCCS, CD83, STX11, RMC1, MINPP1, AXL, KDM6B, MYH9, RFC5, IL22RA1, FYN, CHIC2, C1QL1, BMP2, ITGAV, A1CF, MXD1, OSBPL2,
ASB13, NR4A2, USP9X, CAVIN1, YIPF3, STAT3, JMJD6, FAT1, MANF, HSPA5, RGS2, COPB2, CNN3, ALAS1, AHCTF1, CYP2C19, PDIA5, CYP27B1, CSNK1A1, DRAM1, MT1H, CEP170, JUN, SMURF2, COL15A1,
IER2, CARS1, STC1, PCK2, DDAH1, H2BC5, CDSN, WIPI1, ZFP36, BSDC1, HSPA13, FOSB, FAM222B, LAMC2, IL36G, FAM168A, EFL1, COPB1, RAB21, IFNGR2, ZBED2, PRR36, TGFB1I1, ATXN2, RFTN1,
GRAMD2B, H2AC6, SOWAHC, UTP18, PZP, DDX27, DUSP5, CUTA

Decreased expression (353):
DDIT4, DCK, CDK4, SCYL3, DERA, ANKRD10, CDK1, PSRC1, TOP2A, CYCS, CRTAP, FIS1, OXCT1, CCNB1, RPS5, UBE2C, UQCR10, TSC22D3, CSK, SYNE2, PYGL, NUSAP1, CENPA, TES, HOXA5,
SLC35F2, EZH2, PRR15L, DNAJC15, PSME1, HADH, GTPBP8, PPP2R3C, RPA3, NLRP4, SMARCD2, SDHAF3, RWDD2B, CDC25B, CAPN1, PLK1, ADRB2, CCNB2, FOXM1, ZNF274, RAB25, MCM9, AP5M1, ACAA1, MCM3,
CCNF, ZDHHC6, ITGAE, CCNA2, BIRC5, DNAL4, AURKB, PIMREG, DLGAP5, METTL18, OVOL2, TXNDC9, ADI1, TP53, CIRBP, ANXA2, ALDH3A1, STMN1, HMGB2, SETMAR, ESRP1, NEK2, YKT6, MAD2L1, LLGL2,
TCEA2, LILRA4, MGMT, PCCB, DNM1, BOLA1, HMGN3, ETFB, CBX3, MGST2, TSKU, COXFA4, P2RY14, MRPL12, FPGS, SKAP2, TSPAN6, LDHD, TRAPPC2L, SDHC, FXN, ARF5, HERC6, BAHCC1, GALE,
DBF4, ADH7, CIAPIN1, POLE2, FIRRM, FBXO5, HOXA4, DSN1, BCKDHB, IRAK4, PARPBP, COMMD8, MTG1, POT1, SLC4A2, DFFB, TBC1D10C, RACGAP1, EAPP, SESN1, GZMH, ISOC2, GATB, VPS45, OXA1L,
ASPM, PAX9, POLA2, FASTK, MCRS1, KRT4, MAP3K6, MPC1, GCDH, TKFC, AMDHD2, WFDC2, MAD1L1, ZNF761, TLR1, KIF11, CDCA8, KIF4A, GTF2A2, DCTN3, XPO1, TPPP, SINHCAF, HSPB1, UPK3B,
ELOVL6, PEX11A, PCIF1, PILRB, BNC2, STK26, MLYCD, ARFGAP2, CHCHD7, SYPL1, TMEM126B, PRKAG2, SSH3, FAM111A, DNAJB1, TTK, SLC2A4RG, ADH5, PIGK, BSPRY, IMPA2, ABCB8, NISCH, PRKCD, NEIL3,
IPCEF1, PLAC8, COG2, ATP5PO, NANOS3, MB, NLRP2B, HOXB3, HSPBAP1, SIDT1, COQ6, MPV17, RAB5C, PRC1, SLC27A5, GRHL2, CDKN3, UBE2E1, CKMT1A, SLC5A6, LINS1, HDHD3, KRCC1, DDB2, SPTBN2,
PISD, CSTA, YEATS4, TARBP2, LSM2, ATP5PB, PLSCR1, RAB5IF, MELK, TRMT5, LY6D, TIRAP, UNC119B, CEP70, CASC3, LAMTOR2, PBK, NDUFB5, SLC25A10, KIF15, CABIN1, TMEM242, TROAP, METTL4, CYREN,
ZNF134, TNRC6B, MBIP, MYNN, TIMM8A, RPL39L, DENND1C, ADA, NELFB, HIKESHI, HNRNPH2, TMEM168, PIK3R1, ASAH1, ESRP2, STOML2, H1-10, KRT13, CCL13, EIF1B, MECR, GPR87, KRABD4, CD244, PRCC,
ZNF544, METTL1, OXSM, ATP5F1D, ZNF571, LAD1, HSPA1A, BPIFA1, POLD2, HMMR, TLE2, EVL, PCYT2, NUP42, PIGC, ZNF813, ERMP1, RAD51AP1, CHD3, UGP2, FAIM, DAPL1, NIF3L1, SLC29A2, UBP1,
HEMK2, PAXIP1, BLCAP, GLUL, NIPSNAP2, HOXA1, METTL17, PDCD6, ARRB1, EML3, ATP5MC3, INTS15, EPHA1, CGRRF1, ZNF518A, TRIM16, KANSL2, BRIX1, COX6A2, TMEM38B, MSMO1, GEMIN2, RPS6KA1, SLC38A6, LDAH,
CCNB1IP1, GPS1, MDH1, GLRX5, ABCF3, NSUN5, GNB1L, ZNF35, GNPDA1, FES, DECR1, THOC7, CGREF1, DENND4B, ZMYM1, H2AZ1, ADNP, RMI1, CILP, ANKRD49, ARMC7, SCGB1D1, COMMD1, PEX11B, TOPBP1,
NDUFB6, LOC102724023, CD58, RPS12, MUC1, CDK3, FOCAD, PUM2, FZD4, TLR4, TOMM6, C2CD5, NFIL3, SULT1B1, CA9, MKKS, CCDC91, DCAF17, NSMCE4A, S100A2, NUDT6, PRMT1, MCCC1, PCP4, TMEM14A,
DEK, ASF1B, NEDD8

Gene set: CRCGN015_MCF10A.TP53.M_24H:H19
estradiol 104.34 um perturbation at 24 h in MCF10A.TP53.M (Carcinogenome)
